# Gaa Knock-Out Aav Assess GSE159063 2

Organism: Mus musculus
Source: Enrichr library RNAseq Automatic GEO Signatures Mouse
Set type: genes differentially expressed between conditions of a GEO RNA-seq study

Up-regulated or higher (250):
2410002F23Rik, 4930512M02Rik, 9930111J21Rik2, Aatk, AC152063.15, Actn4, Adam15, Adam33, Adamts10, Adcy4, Adcy6, Agrn, Akap8, Als2cl, Ankzf1, Arap3, Arfip2, Arhgef15, Arhgef25, Atp2a3, Avil, Bmp4, Btnl9, Cacna1c, Cacna1h,
Castor1, Cbx6, Ccm2l, Ccnl2, Ccnt2, Cdh23, Cep250, Cers4, Ces2b, Chd6, Clec1b, Clk1, Clk4, Cntn1, Col20a1, Cpne8, Cpsf7, Csad, Csf2rb2, Cyp2d22, Cyp4x1, D630003M21Rik, D630023F18Rik, Ddb2, Dennd3,
Dffb, Dgat2l6, Dkk2, Dlg3, Dnhd1, Dock6, Dpysl2, Dqx1, Dtnb, Dusp11, Egfl7, Epha2, Eps8l2, Esam, Exph5, Fam193b, Fanca, Flnb, Fmnl3, Fnbp4, Gbp9, Ggnbp1, Gjc3, Gli1, Glrb,
Gm12098, Gm12424, Gm17907, Gm19040, Gm42525, Gm42785, Gm42927, Gm43960, Gm44578, Gm45038, Gm45105, Gm5987, Gm6311, Gm7609, Gmeb2, Gpatch8, Gpihbp1, Gpr17, Grik3, Grk1, H2-Q4, H2-Q6, H2-Q7, Hba-a2, Helz2,
Hjurp, Hrct1, Hsd3b2, Ice1, Icosl, Ifi203, Il15ra, Ints6l, Invs, Itfg2, Itpr3, Itpripl1, Kank3, Kif13b, Klre1, Krabd3, Ksr1, Lgals4, Lime1, Sap25, Luc7l, Mamdc4, Map4k2, Mapk1ip1, Mcmdc2,
Mdm4, Mettl25b, Mettl28, Mgll, Mlxipl, Mrgprc2-ps, Msantd2, Myo5c, Myo6, Nav1, Ncoa3, Ndor1, Nemp2, Nfatc4, Nfkbiz, Nlgn3, Nlrc5, Nos3, Notch1, Npc1l1, Nphp3, Npr1, Oas2, Opcml, Or51e2,
Osmr, Ovgp1, Pan3, Paxbp1, Pde2a, Pde4c, Pde9a, Pdgfrb, Pear1, Pfas, Phf21b, Pik3r6, Pkib, Pkn3, Plekha6, Plekhg2, Plekhg3, Plxnb1, Podn, Prdm9, Prkcg, Prkd2, Qtrt2, Rab36, Rapgef3,
Rasgrp2, Rbm5, Pan2, Recql, Rigi, Robo4, RP23-281F13.1, RP23-457I3.2, Rtel1, Cabp1, Saa4, Septin4, Sfxn2, Sfxn5, Sh2d3c, Shank3, Sigirr, Sipa1, Slc12a9, Slc25a27, Slc26a10, Slc28a2, Slc2a4rg-ps, Slc35e2, Slc6a1,
Slc7a11, Sned1, Snrk, Sp100, Spag1, Sptbn5, Srek1, Srsf5, St6galnac2, Stat2, Stox2, Susd2, Syde1, Szt2, Tex9, Thsd1, Tie1, Tle2, Tmem181a, Tmem181b-ps, Tmem44, Tnfrsf4, Tnfsf13, Tnr, Tnxb,
Trpc2, Trub1, Uba7, Ucn2, Unc13b, Unkl, Ushbp1, Usp48, Usp54, Vsig2, Vwa3a, Wdr97, Xndc1, Xpo6, Yeats2, Zcchc7, Zcchc8, Zfp14, Zfp280c, Zfp488, Zfp61, Zfp618, Zfp956, Zkscan3, Zscan26

Down-regulated or lower (250):
0610009L18Rik 1110065P20Rik 1810049J17Rik 1810055G02Rik 4933412A08Rik Abhd17a Abhd8 Aebp2 Agpat5 Ankrd52 Ano8 Ap2m1-ps Ap4s1 Apba3 Arl6 Atg12 B930094E09Rik Blvra Bmyc Bola3 Btg3 CAAA01147332.1 Ccdc85b Ccdc90b Ccng2
Ccny Cct4 Cd99l2 Cdkl2 Chadl Chchd1 Chchd2 Chchd4 Cisd1 Cited4 Clptm1 Cmtm7 Coa6 Cobl Cox11 Cox5a Cox5b Cox8a Crybb1 Cst3 Dapk3 Dctn1 Dedd Dennd5a Dnlz
Dusp28 Dyrk2 Eid2b Emc6 Entrep3 Fam174a Fam177a2 Fam20c Fam234a Fbxl15 Fdx1 Fhip1a Fth1 Galnt2 Gatad1 Gcsh Glod4 Gm10052 Gm10193 Gm12350 Gm13047 Gm13340 Gm13461 Gm14094 Gm14121
Gm14494 Gm17228 GM17661 GM20425 Gm26558 Gm28036 Gm3555 Gm37009 Gm37240 Gm44126 Gm4459 Gm4575 Gm5075 Gm5617 Gm7862 Gm9887 Gna13 Gnb5 Gpam Gprc5c Gtf3a H2ac1 H2ac18 H2ac19 H2ac20
H2aj Hcn2 Hivep1 Hnrnpa0 Hs2st1 Hsd17b10 Hspa8 Ier5l Ifngr2 Irf2bpl Itgb1 Itgb3bp Itm2a Itm2b Jtb Elk1 Klhl13 Mafa Lamp1 Tbx1 Lrch4 Lrfn3 Lsm1 Lyrm2 Lzic
Malsu1 Mark4 Med21 Med25 Med28 Mettl9 Micu2 Minpp1 Misp3 Mpc2 Mrpl3 Mrpl57 Mrps22 Mrps24 Mrps34 Mrs2 mt-Nd4l Mypop Nabp1 Nck2 Ndfip1 Ndufaf8 Ndufb2 Nme4 Nol7
Nr2f6 Nrtn Ntng2 Nudt8 Oxld1 Pacs2 Pals2 Pcna Pdcd2l Pdcd5 Pde6d Pgls Pgp Phospho1 Pigp Pip4p2 Pitx3 Pak1 Plaa Plcl2 Pole4 Popdc3 Ppdpf Ppic Ppp1ca
Ppp1r35 Ppp2r3d Psma5 Pyurf Rab22a Rabac1 Raly Rap1gap2 Rassf3 Rcn2 Rnaseh2c Rnf123 Rnf7 Rpl13 Rps15a Rps2 Rsph3a Rtraf Rwdd1 Sac3d1 Sap30 Scand1 Sdf2l1 Sel1l3 Sema4d
Sesn3 Sgcd Sh3pxd2a Slc35b2 Smpx Sms-ps Snrpf Snx14 Snx5 Spast Spire1 Spryd7 Ssr4 Ssu72 Ssx2ip Stoml2 Sync Timcc Tm2d1 Tmem117 Tmem120a Tmem238 Tmem259 Tnrc18 Tomm20
Tpgs1 Traf3 Trim13 Trir Trp53inp2 Tvp23b Txnl1 Txnl4a Tymp Ube2a Ube2d2a Ube2n-ps1 Ubtd2 Unc50 Usp12 Vash1 Vps29 Vti1b Wwtr1 Yeats4 Yjefn3 Zfp580 Zfp593 Zfp771 Zfp787

Study: GSE159063
